# NFE2L2 KO MOUSE GSE18344 CREEDSID GENE 2187 UP

Organism: Mus musculus (genes given as human orthologs)
Source: ChEA3 benchmark signatures
Content: genes that go up after a single transcription factor is knocked out, knocked down or overexpressed (GEO study)

Genes (130):
ABCC9, ADAMTS15, ADAMTS20, ADGRD1, ADGRE4P, ADGRG2, ADH7, AHSP, AMHR2, ANGPTL1, ARSJ, ASPN, ATP6V1B1, BAIAP2L1, BBS12, BIRC5, BPIFA1, C1QTNF3, CCL17, CCL22, CCNB1IP1, CD207, CD40, CDHR1, CFAP184,
CFTR, CH25H, CHAD, CLEC7A, COL17A1, CORIN, CPA3, CRYBG3, CST8, CXCL13, CXCL9, CYBRD1, CYTL1, DCAF17, DECR2, DGKH, DHRS7C, DIO2, DPEP1, EXD1, FAM107A, FAM162B, FHOD3, FREM1, GATM,
GDPD3, GJA5, GLYCAM1, GOLM2, GPBP1L1, GPNMB, GPR34, GSN, GVINP1, H2BP2, H4C3, HAT1, IFI44, IGSF6, IL1B, IL22RA2, ITGA6, ITGBL1, JAG1, KANTR, KCNE3, KCTD12, KLHL29, LAMA2, LAMC3,
LILRB4, LPAR1, LRP4, LTF, LUM, MCTP2, METAP1D, METTL8, MLANA, MMP13, MPP4, MUC5B, MX1, MYBPC3, MYH7, MYO1H, MYOZ2, MYRIP, NCKAP1, NDEL1, P2RY13, PCDHB3, PDE9A, PMAIP1, PRDM1,
PRKG2, PRSS22, PTGIR, PTPRO, RAMP3, RBM45, RGS1, RHOJ, RND3, SCGB3A1, SCN7A, SCRG1, SLC13A4, SLC18A2, SLC22A3, SNORD47, SPIN4, STARD3NL, STK39, TAF5, TECRL, TFF2, TNC, TNFSF9, TRPC6,
TRUB2, TTC21B, VEPH1, VNN1, XAF1
